Organism: Homo sapiens
Source: Harmonizome dataset LINCS L1000 CMAP Signatures of Differentially Expressed Genes for Small Molecules
Set type: small molecule perturbation
Association: gene-small molecule associations by differential expression of gene following small molecule perturbation
Measurement: gene expression by L1000 assay

Increased expression (14):
1060P11.3, ARHGAP29, CD36, DHCR24, HYOU1, INSIG1, INSR, KLK10, MICAL2, MSMO1, PPOX, SELENBP1, SQLE, THBS1

Decreased expression (6):
- APOD (apolipoprotein D)
- CNPY3 (canopy FGF signaling regulator 3)
- HOXC10 (homeobox C10)
- PLK1 (polo like kinase 1)
- SPARC (secreted protein acidic and cysteine rich)
- TSPAN8 (tetraspanin 8)

Gene set: BRD-K69608737_-666_MCF7_6.0_h_10.0_um
